33'5-Triiodo-L-Thyronine-0.001 mg/kg in PEG400-Rat-Heart-3d
Rattus norvegicus, Enrichr library DrugMatrix

Set type: genes differentially expressed in rat or human cells and tissues after a compound
Resource: https://ntp.niehs.nih.gov/drugmatrix/

Up-regulated or higher (317):
Timm23 Arl6ip5 Lsm14a Rbm18 Cdk11bl1 Itpa Ramp2 Mmp14 Slc16a1 Apoo Depp1 Tmem134 Mrpl28 Wbp1l Sorbs1 Anapc11 Usp14 Pacsin3 Cycs Tm9sf2 Jtb C1qbp Tnnt2 Eef1g Aldh6a1
Dcps Sgcb Ppp1cb Esd Sesn1 Rps3a Ehd1 Timm17a Hdip1 Atp5pb Oxr1 Fmo1 RT1-DMb Ctbp1 Hnrnpm Cpt1b Stard7 Mrpl27 Emc10 Bzw2 Actr10 Acat1 Rpl23 Kank1 Ephx2
Stt3b Sf3b2 Src Fbxw5 Ube2f Etfb Sub1 Phlda1 Snrpel1 Cul3 Stat3 Tmem14c Plpbp Mypn Sert1 Ptcd3 Lsm5 Psma6 Chchd3 Psmc1 Sumo3 Pde4dip Hnrnpk Nnt Ran
Cidea Coq3 Cox6a2 Itprid2 Sdhb Micos10 Sugp2 Coq7 Tpd52l1 Kmt2b Sorbs2 Tmem38a Ankrd13c Fez2 Pts Gabarap Pgam1 Tmem65 Pacc1 Csde1 Fhl2 Pmpca Atp5po Rps19 Trappc2l
Nedd8 Babam2 Inha Auh Nup54 Rcan2 Ndufb7 Hsbp1 Prkar2a Arl2bp Tle5 Ola1 Alkbh3 Mlip Slc4a1ap Nme2 Tsen34 Dsp Gipc2 Bag2 Cxcl11 Retsat Scp2 Atf3 Mdh2
Rbbp7 C1h11orf58 Rack1 Clpx Mtarc2 Fam53a Osbpl9 Me3 Hibadh Ndufb8 Adam15 Pdk4 Msantd4 Wls Trak1 Ndufs2 Thada Zc3h15-ps3 Bmpr2 Ddx42 Acaa2 Akap17a LOC686139 Ndufa10l1 Acadm
Coq9 Bckdhb Inpp5j Ifrd1 Zfp142 Tcp1 Rsl1d1 Klc1 Sod2 Txlnb Rheb Prdx2 Slain2 Smpd1 Tmed10 Lmcd1 Uqcrh Adamts1 Pcca Psme4 Grn Ccdc141 Morc3 Btbd1 Vdac3
Grpel1 Sdhd Urod Acox1 Ptpn11 Kcnt1 Psme1 Ift38 Atp1b1 Pdlim3 Abra Use1 Neurl2 Cox5a Cisd1 Sod1 Tmed7 Phb2 Trex1 Atp5mc3 Smad5 Qki Tns1 Nudt4 Zfp36l2
Hadhb Krcc1 Cltc Bcap31 Fhl1 Wdr83os Bhlhe41 Atp5mf Zfp330 Sh3bgr Hmgn3 Tomm22 Afg3l2 Cs Gpcpd1 Dstn Vdac2 Zfp638 Itm2c Ebf3 Rbpms2 Pdlim1 Gbe1 Plin3 Trim35
Ap2m1 Erlec1 Rhot1 Gpbp1 Mrpl11 Tcp11l2 Echdc2 Irf7 Atp6ap2 Bag3 Ankrd10 Cyb5b Rxrg Hypk Ldhal1 Nudt7 Mavs Cav1 Acad8 Ifngr1 Myh11 Lypla2 Ciapin1 Pyroxd2 Asb8
Psmd2 Slc25a3 Acadl Entrep3 Rps8 Cdc16 Ppp2r1b Nptn Wdr13 C17h6orf62-ps1 Mdh1 Kdelr2 Ctsh Snx3 Dram2 Mfn2 Tmem256 Xpo7 Slc25a4 Ubl3 Hspb6 Efr3a Furin Nfyc Fyttd1
Slc19a1 Nploc4 Ckm Ndufb5 Sdcbp Cops4 Cox18 Znrf1 Gpc1 Fam111a RGD1564906 Cdc42 Ube2j2 Bzw1 Txndc12 Csrp3 Eif4e Mrfap1 Agrn Cops2 Tspan3 H1f0 Rnf10 Jam2 Ldha
Anp32e Miga2 Adprhl1 Slc38a2 Atad1 Amigo2 Ppa1 Calm2 Pitrm1 Prkar1a Tmed9 Isg20l1 Ttc19 Txnip Sypl1 Araf Egln1

Down-regulated or lower (283):
Vsir, Gadd45a, Ttn, Pdia3, Pnrc1, Anp32a, Mrps18b, Ppp2cb, Cox7a2l, Tacr1, Hrc, Rbis, Ppm1a, Pgap4, Macrod1, Mbd3, Col14a1, Dusp2, Pdp1, Psma4, Fabp4, Ier2, Igfbp3, Eya2, Tnfsf12,
Itgb1bp2, Psmd3, Kcna2, Rps11, Hprt1, Cpd, Efnb3, St3gal5, Ppp1ca, Junb, Clu, Pacsin2, Hip1, Nap1l4, Iftap, Prkd2, Fth1, Rab5if, Cstb, Tardbp, Ccl6, Pitpnb, Ndufa5, Mrps5, Hcfc1r1,
Txn1, Sparc, Kansl2, Pklr, Rps10, Inhbe, Ppp1r9b, Egr1, Ngdn, Nedd4l, Smim8, Pole4, Tmem126a, Adgre5, Hadh, Emc3, Tubb4b, Psma1, Rpl10, Tbce, Maf1, Myl3, Mmp2, Ibsp, Rps15,
Plxnd1, Cavin2, Cryab, Hhatl, Zfp36l1, Plekha1, Col4a5, Psmb3, S100a1, Ddc, Ddx6, Lman1, Btf3, Timm10, Cxcl12, Pnpla2, Uqcc2, Cox8b, LOC690109, Laptm4b, Fh, Brd2, Bsg, Fbxo6, Id3,
Acot13, Guk1, Nrep, Postn, Tln1, RT1-Da, Ndrg4, Ywhah, Ackr3, Ltbp4, Anxa1, Igfbp5, P4hb, Iqsec2, Atp5mc1, Cavin1, Wbp2, Eci3, Pmp22, Usp38, Atp6v1c1, Zfp36, Hmga2, Crym, Echs1,
Pex39, Plxnb1, Adora3, Nisch, Decr1, Habp4, Acta2, Lix1l, Popdc2, Myadm, C20h6orf136, Atp5f1d, Trim72, Sparcl1, Prph, C1h11orf98, Mrps9, Selenow, Kcnj8, Mgp, Wipf1, Dcn, Ptgis, Ppp1r18, Acsl1,
Eif2s1, Hspa5, Ets1, Cox7b, Degs1, Nptxr, Fmc1, Gnb1, Zeb1, Ndufs7, Perp, Tnni3, Anxa5, Copb2, Gypc, Igfbp6, Rarres2, Rps17, Popdc1, Gspt1, Tpm4, Atp5f1c, Aoc3, Col6a1, Bcas2,
Pln, Rps20, Golga4, Ube2b, Obscn, Psmd4, Pdk1, Mif, Rab11b, RGD1561181, Lgals1, Tubb5, Septin2, Tagln2, Ubqln4, Btg2, Ccng1, Acta1, Atp6v0e2, Ybx3, Shank3, Clpp, Lamb1, Casq1, Alas2,
Clic5, Pabir1, Cdh13, Nexn, Isoc2b, Immt, Cd63, Gda, Hspb8, Mylk3, Dpp7, Mrpl16, Lmod2, S100a4, Scoc, Rpl6, Folr1, Stmn1, Psmb4, Gja1, Trir, Uqcrc2, Tpm2, Fos, Loxl1,
Mrpl32, Swi5, Glod5, Mpc1, Tpm1, Eln, Fundc1, Egln3, Ak3, Rangrf, Lzic, Cpt1a, Rufy1, Mrps16, Fibin, Lage3, Col5a1, Lrp1, Klf4, Rpl39, Plk2, Vamp5, Hspa8, Pecr, Tmod1,
Psma2, Got2, Trak2, Spink8, Tppp3, Tfrc, Lamtor1, Cavin3, Mrps14, Rpsa, Jup, Marchf6, Cd74, Nlgn2, Vps51, Zmat2, Vps29, Septin4, Cops9, Mims1, Sae1, Vegfa, C10h17orf58, Mybpc3, Tsc22d4,
Lamtor2, Cxxc5, Snw1, Ucp2, Plod2, Ccn2, Eef2, Higd2a
